# GIPC3

Organism: Homo sapiens
Source: Harmonizome dataset CM4AI KOLF21J CRISPRi Gene Perturbation Atlas
Set type: gene perturbation
Association: gene-gene perturbation associations by differential expression of gene A following perturbation of gene B
Measurement: gene expression by RNA-seq

GIPC PDZ domain containing family, member 3. The protein encoded by this gene belongs to the GIPC family. Studies in mice suggest that this gene is required for postnatal maturation of the hair bundle and long-term survival of hair cells and spiral ganglion in the ear. Mutations in this gene are associated with autosomal recessive deafness. [provided by RefSeq, Dec 2011] (NCBI Entrez Gene Database, 126326)

Increased expression (256):
UPK3B LYST SERPINE3 OR2B6 HORMAD1 PGBDF PCDHGB3 AZGP1 CXorf65 SH2D6 FRMD1 FETUB CRB1 TEX13B IL4I1 INHBE SRMS SLC5A1 ADAMTS4 CHRNG SCG2 NPPC ACTG2 LRRTM1 SPINK4
PLCH2 CD300A TNS4 IDUA ATOH1 ATOH7 TAS2R19 ADH6 PRDM13 MRC1 NAALAD2 RPEL1 PODNL1 SHISA7 SH3RF3 ZNF45 MEI1 COL8A2 CC2D2B SLC5A11 STRA8 BIRC3 TRPV3 SFTPB GSG1
ZNF556 TPPP GPR75 LY6S OTOF OTOA UNC93A CAPN9 HEY1 DUSP9 GSG1L MYZAP XKRX MYL10 PCP4L1 PCDHGA9 MATCAP2 DNAAF19 CIMAP1D LOC122526780 H3C14 CFAP73 DEUP1 ATP5MGL ALKAL1
SLC49A3 FLACC1 HJV SPATA22 SMTNL1 CKM PCDHB15 PRB4 NKX2-5 DDX43 ISM2 CPED1 LBHD1 FPR2 FPR1 PDILT SP140 CXCL14 KL CSAG3 ROPN1 TMEM119 WNT9B GTSF1 PGLYRP2
BARX2 PRR4 NPFF TLR5 HNF4A HIC1 MFSD6L SERINC4 NIPAL4 HKDC1 CLEC4M PSKH2 GABRR3 ZNF735 FAM209A P2RY13 RUMY3 NPFFR1 SLC6A17 GOLGA6B NPIPB15 FNDC9 TMEM132E HAMP OR56A1
RGSL1 KLHL6 C11orf91 NOX1 GOLGA6A SPATA45 RRH KISS1 FLRT3 NBPF20 MSMP GPR146 C11orf42 ADCY4 CNGB1 NPY2R LRRC24 RAD9B GSTA1 NT5DC4 TPPP2 PPP1R14C CYP26B1 THBD GTF2A1L
SLC31A2 MDGA1 ZNF841 CHIT1 CRYBA4 ANKRD53 ART4 ONECUT3 FOSB STOML3 ECM1 RAB7B FLNC PRR15L TMEM213 NUTM2F LAG3 C4BPA ROM1 CLCNKB RASGRF1 TMEM221 ACSM1 IL18R1 STEAP4
ZNF804A LOC102724877 IL12A NAT16 NR4A2 CAMK1G CD19 SGCG PRSS50 FRRS1L EME1 MYEF2 SPRY2 NPR1 FAF1 NFE2L2 TPH2 FANCA SPMIP5 MMP21 JAG2 COL4A1 CHGB GPX2 MASP1
BMP1 H2BC8 TRPC6 RENBP BCAN ZNF600 ID4 LDLRAD3 FYN CNTN1 NUBPL COX6B1 TTYH3 TDP2 ZNF764 MYH10 TNK2 HTATSF1 TMEM220 ADGRE5 ICE2 HSD11B2 METTL4 ST14 MOSPD2
ANPEP AKR7A3 PPP1R36 LHPP PPM1H PCNX1 MOB4 RECK MAF1 PCBP2 NUDT7 PHF6 DHTKD1 TSHZ3 NOL7 GMNN ZNF892 NEURL1B CDK9 TMEM132A PTMA RAB2A EPHA7 PIK3C2A RAP1GAP
CNFN BRAT1 LAMP1 EPM2A CACFD1 GATM

Decreased expression (116):
C19orf38 LGR5 RHOV DBP ANXA9 CHP2 FAM133A BTN3A1 MT1F IL15RA PLA2G4A GPAT3 ANKRD42 CHADL TRPV2 FAM90A1 VSTM2A CNTN5 UPB1 CRYGN ELMO3 ADAMTS9 IKZF3 RNF39 GIPR
CPZ PLCXD2 ATP6V0A4 BAIAP2L2 HTR1E TAS1R1 C2CD4C ERN2 KLK8 RTL5 LSMEM1 HNMT PGLYRP1 OPLAH ZNF837 HSPB6 PKLR CCDC152 KCNS1 SLC60A1 INKA1 ADORA1 MYH11 ANO1 ZC3H4
CSGALNACT2 SPC24 RP2 GPRIN3 CEP55 H2AC14 VPS9D1 TRIM69 ABHD14B ADAMTSL4 ZNF224 BORCS6 KANSL1L COG1 SGTA ARHGAP23 DUS1L ZSCAN9 XRN2 ZNF292 ITPRIPL2 PURB WDR4 CHMP2A YBEY
FBXO6 METTL24 SEC14L5 RNF215 SUN2 SLC48A1 VDR MYO1H ANKRD12 ZNF550 SAMSN1 GTF2I PPFIA1 JAK1 MGMT PRKD2 JAK3 TFR2 ZNF578 SMPDL3B ASAH1 ZNF488 RAB21 SLC2A10 PLK1
PRRG1 ZBTB48 B3GAT2 CDK13 ZDHHC14 CHRNA7 C6orf120 ENPP1 OLFML3 DTYMK LEPROT TBL2 TRMT1 ZNRF3 POR PSME3IP1
